LJP006 SKBR3 3H-GDC-0941-3.33
Homo sapiens, Enrichr library LINCS L1000 Chem Pert

Set type: genes differentially expressed after treatment with a drug or compound
Resource: https://clue.io/

Up-regulated or higher (38):
AKR1C3, ARID5B, ASPN, CCNG2, CD44, CDKN1B, CITED2, COL11A1, COL3A1, COL5A2, CST1, EFEMP1, ERLIN2, GARRE1, GPC3, GULP1, H2AC6, HMGB2, HTRA1, MARCKS, MMUT, NAV2, NEBL, NQO1, PEG10,
PLAAT3, PLCB1, RBP4, RELN, SELENBP1, SELENOP, SGK1, SLC7A11, SPP1, SULF1, TES, TFF3, TIMP3

Down-regulated or lower (29):
- ASXL2 (ASXL transcriptional regulator 2)
- BEX1 (brain expressed X-linked 1)
- CCND1 (cyclin D1)
- CCNE2 (cyclin E2)
- CLDN18 (claudin 18)
- CRISP3 (cysteine rich secretory protein 3)
- CSTA (cystatin A)
- CYP1B1 (cytochrome P450 family 1 subfamily B member 1)
- ELANE (elastase, neutrophil expressed)
- FAS (Fas cell surface death receptor)
- FHL2 (four and a half LIM domains 2)
- GABRP (gamma-aminobutyric acid type A receptor subunit pi)
- GALNT14 (polypeptide N-acetylgalactosaminyltransferase 14)
- GLIPR1 (GLI pathogenesis related 1)
- GNAQ (G protein subunit alpha q)
- HES1 (hes family bHLH transcription factor 1)
- LAPTM4B (lysosomal protein transmembrane 4 beta)
- LTF (lactotransferrin)
- MSMB (microseminoprotein beta)
- NOP16 (NOP16 nucleolar protein)
- PROM1 (prominin 1)
- PSCA (prostate stem cell antigen)
- SATB1 (SATB homeobox 1)
- SCGB1A1 (secretoglobin family 1A member 1)
- TARP (TCR gamma alternate reading frame protein)
- TEX10 (testis expressed 10)
- TMEM100 (transmembrane protein 100)
- TUBA4A (tubulin alpha 4a)
- VAT1 (vesicle amine transport 1)
